CPC007 A375 24H-BRD-K13665914-10.0
Homo sapiens, Enrichr library LINCS L1000 Chem Pert

Set type: genes differentially expressed after treatment with a drug or compound
Resource: https://clue.io/

Up-regulated or higher (43):
ZPBP, NCR3, CDHR1, ADH5, CCNL1, CLEC4M, MTMR7, GJB3, ANK1, ZNF91, CPNE6, MAP2K2, ATXN2L, ZNF839, MTCL1, SMNDC1, GHR, PRB1, NOSIP, MTERF3, PTK2B, DHX9, HHEX, FCER1G, APOE,
BIRC2, ATP5F1D, EEF1E1, CACNA1I, ASRGL1, GRN, ASAP2, NKAPD1, GGA2, SLC27A3, GPRASP3, ABR, IFT81, ZNF93, C2CD5, DNAAF2, ITGB5, CYP2A7P1

Down-regulated or lower (25):
ACTL7A, ALOX5AP, ARAP2, ARHGAP26, ARHGAP33, ATXN7L1, BBS10, CD4, CDC14B, CYLD, DSN1, DSP, EIF2B3, ELK4, FAM53B, HBB, IGF1R, KHK, NPAS2, PDE4DIP, RAB11FIP2, RADX, TAF6, TIMM9, TXNRD1
